# LJP006 A375 24H-GSK-2126458-1.11

Organism: Homo sapiens
Source: Enrichr library LINCS L1000 Chem Pert
Set type: genes differentially expressed after treatment with a drug or compound
Resource: https://clue.io/

Up-regulated or higher (172):
POLD4, BACE2, TSC22D1, ISG20, SLC16A6, MN1, ATP9A, SSBP2, ERBB3, CEBPB, TSPAN31, PARP6, SERPINE2, EIF4B, SULF1, PNRC1, PSD3, DALRD3, WDR45, NCOA3, CTSK, SEMA3C, GSDMB, COL11A1, IGF1R,
ST3GAL5, MFAP5, FAM8A1, IRF7, KCNN4, PIK3IP1, TFAP2A, TOX3, PBXIP1, MNT, WASHC4, TSPAN4, H2BC5, NR4A2, KDM5B, ZFP36, NOTCH2NLA, PKD1P1, YBX3, WDR13, C1RL, TRAF5, VPS51, TIMP3, PMP22,
IRS2, MARCHF6, GOLGA8A, STX1A, NPC1, OPTN, CAPN3, SKIC3, GLS, DNAJB2, MZF1, MVP, KLF5, LGALS3, ITPR3, CHI3L1, CYP1B1, QARS, NOP53, GPR137B, ANGPT1, LETMD1, SLC35E2B, SNHG32, CEMIP,
AHNAK, PDE4DIP, IFI6, BHLHE41, MTSS1, AHNAK2, CBLB, PLCB4, NFAT5, TAF1D, MAFF, MXI1, CAMLG, AGAP1, SAMD4A, BTG1, TMEM63A, IGF2R, H2AC6, CCPG1, THBS3, TRPS1, MAP2K5, SAT1, CHMP3,
NT5E, TGFBI, WIPI1, CPQ, COMP, SOD2, COL8A2, KLHL21, PABPC4, SLC67A1, PERP, NUPR1, IDS, NEAT1, SLC25A6, LGR5, SLC6A15, EFNA1, RRAGC, XYLT1, EPHA3, SPAG9, SERPINF1, NPIPA1, ABCA1,
POSTN, ABCC3, LOC100272216, KYNU, GSN, FOXO4, TM4SF1, DIXDC1, DAB2, ORAI3, HLA-E, NBPF10, MET, SRRM2, MIR22HG, ATF4, SQSTM1, EIF3F, TSC22D3, CCNB1IP1, CSNK2A2, PTPRM, PARVA, SPATA20, ANXA4,
HBP1, DIAPH2, IGBP1, RSRP1, KLF9, DDX17, GSTT1, DDIT3, IMPDH2, AHR, ETV1, ASAH1, TCF25, MAF, NFKBIA, SERINC3, SLC25A36, TPP1, OGT, CD55, NPDC1, CCN3

Down-regulated or lower (200):
ANP32E, NUSAP1, MYBL2, LMO2, LSM3, NCAPH, SNRPG, PARP2, ASF1B, NCAPG2, MKI67, TIMELESS, GPER1, SNRPB, PSMA2, PHGDH, OIP5, TUBG1, MCM4, SIVA1, CCND3, TYMS, MCM5, KIF15, SUB1,
SMC2, S100A8, EFHD1, NCAPG, MAD2L1, PSMA3, POLR3K, RGS2, CSRP2, EXO1, GCLM, HELLS, PLK4, VRK1, NDC1, DTL, CENPU, WT1, FOXM1, DUT, SRSF3, DONSON, STMN1, CEP55, LMNB1,
TRIP13, CCNA2, TACC3, CTNNAL1, MT1E, GINS4, CCN1, POLE2, TIPIN, NR2F2, RAD51, CDC6, PSME2, RFC2, CDKN3, SPC25, ESPL1, KIF4A, DEFB1, CD24, CDCA3, KIF23, MCAM, ALDOC, DSCC1,
ACAT2, ITGAE, CDC25A, CA2, TTK, LTF, SHCBP1, DHRS2, NUDT1, CSTA, ARHGDIB, BARD1, BIRC5, H4C3, SRGN, H2AX, TK1, RAD54B, AK4, EZH2, GINS1, CDK1, MCM6, MELK, NEIL3,
GTSE1, E2F8, BUB1, FBXO5, NT5DC2, GMNN, FABP5, SRSF7, CCNE2, SEPHS1, ATAD2, RACGAP1, LBR, PGAM1, LRRC17, RAD51C, GJA1, RAD51AP1, ZNF22, ALDH1A2, FANCI, TMPO, ZWINT, MCM2, HSPA1A,
FSTL1, BRCA1, CKS1B, TIAM1, YKT6, TPX2, CCNF, NDC80, PLAC8, CNN3, PCNA, CENPA, ECT2, ASF1A, ECI2, GINS2, CENPN, MCM7, PRPS1, CENPE, WDHD1, AURKB, MCM10, EIF4E, LMNB2,
SUV39H1, SELENOT, RBP1, CHAF1A, RPA2, GAL, DBF4, SNRNP25, AURKA, GATM, PSRC1, DLGAP5, BUB1B, H2AZ1, F3, LY86, RFC4, CDC7, PODXL, PBK, KIF20A, CENPM, HSPA2, HSPA14, HMGB2,
RPA3, PPARG, KCTD12, LIG1, KIF11, RFC3, HJURP, MCM3, RBM38, NEK2, RFC5, ERH, POLA2, NLRP2, TUBB, GINS3, SKP2, PCLAF, RRM2, HILPDA, RBX1, KIF18B, FEN1, HAT1, SPARCL1
